# Mouse liver 6 months vs 26 months GSE20425 aging:373

Organism: Mus musculus
Source: Enrichr library Aging Perturbations from GEO
Set type: genes differentially expressed between older and younger samples
Resource: http://www.ncbi.nlm.nih.gov/geo/

Up-regulated or higher (327):
6430706D22Rik, Abcc6, Abcd4, Ablim1, Abracl, Acly, Ahr, AI464131, Aimp1, Ak4, Akt1, Aldh1a7, Aldoc, Amy1, Anapc2, Anxa11, Apoa4, Apof, Arf5, Arhgap21, Arpc2, Arx, Asgr1, Asgr2, Atp11a,
Atp6v1g1, Atraid, AU020206, AW112010, Bbln, BC094435, Bckdhb, Bhlhe40, Bms1, Bmyc, C030006K11Rik, C1qa, C1qb, C4a, C4bp, Capn7, Cask, Ccdc28b, Ccdc90b, Ccn2, Ccr2, Cd1d1, Cd302, Cd5l, Cd72,
Cd74, Cdh2, Cdhr5, Cebpzos, Cfp, Chrac1, Cidea, Cmtm8, Cog6, Colgalt1, Cox7a2l, Cpq, Crcp, Csad, Csn1s2a, Ctsc, Ctss, Ctsz, Cuedc1, Cxcl12, Cyp2a5, Cyp51, Cyp7a1, Dbp, Ddx54,
Dhcr24, Dhrs7, Dio1, Dnajb2, Drap1, Dync1h1, Ear1, Eid1, Eif2s3y, Elavl2, Enpp1, Entpd1, Eprs1, Ermp1, Extl3, Fam216a, Fasn, Fdft1, Fem1b, Fgf6, Fgfr1, Fhod3, Fkbp9, Flot1, Foxc1,
Gadd45a, Galk1, Gas1, Gas6, Gata3, Gbe1, Rgs16, Gja3, Gm10845, GM19286, Gm20831, Gm4354, Gml2, Gng10, Gpx3, Grem2, Gsn, Gsta2, Gtf2a2, Gusb, H1f4, H2-Ab1, H2-D1, H2-K2, H2-L,
H2-T11-ps, H2-T22, H2az2, Hba-a1, Hbb-b2, Hc, Hexa, Hgfac, Hmgcs1, Hmgn2-ps1, Hnrnpc, Hnrnpk, Hoxc5, Hpx, Hsd3b5, Hypk, Idi1, Ifi27, Ifi27l2a, Ifih1, Ifit2, Ifitm3, Ighg1, IghmAC38.205.12, Ighv1-74,
Igkc, Igkv4-59, Igkv6-15, Igkv6-23, Igtp, Il13ra1, Irf7, Itih4, Itm2c, Jchain, Kif1c, Kif22, Kin, Klf7, Lamtor5, Lcn3, Ldlr, Lgals1, Lgmn, Lin9, LOC674800, Ltbp1, Ly6a, Ly6e, Lyz2,
Man2a1, Pcm1, Mbl1, Mc1r, Mcm10, Med12l, Mettl5, Mfhas1, Mid1ip1, Mpc1-ps, Mpdu1, Mpeg1, Mrpl43, Mrps12, Msmo1, Nmi, Naa60, Nampt, Napa, Nasp, Ndufc2, Nek1, Neu1, Nfib, Nfkbiz,
Nherf1, Nme3, Nnmt, Noct, Notch3, Npr1, Nrcam, Nrep, Nupr1, Ogfod2, Orm2, Orm3, P2rx4, Pawr, Pbdc1, Pcyt2, Pdf, Pdia5, Pepd, Per2, Pex6, Pfkl, Pik3r1, Pkhd1, Pla2g7,
Plac9, Pltp, Pparg, Ppic, Ppp1r7, Prkch, Prkg2, Prkn, Psmb10, Psmb8, Psmb9, Psme2, Pter, Ptges3, Rab24, Rab4b, Raet1a, Rbm3, Rbp1, Rcbtb1, Rnaseh2a, Robo3, Rp9, Rpsa-ps10, Rras,
Rrn3, S100a1, S100a6, S100a8, Saal1, Sardh, Sdhaf1, Serpina10, Serpina12, Serpinb6a, Sf3b5, Spp1, Sh3yl1, Sim2, Slc1a1, Slc22a6, Slc23a1, Slc30a5, Slc39a7, Slc3a1, Slc41a1, Slc46a1, Smap1, Smarca2, Smim7,
Snrnp25, Snx14, Acat2, Socs2, Sp1, Spg21, Spop, Sptssa, Sqle, Srebf1, Srp54b, Ss18l2, Ssbp1, St6gal1, Stmp1, STXBP3A, Surf6, Tbc1d24, Tef, Tgtp1, Thrsp, Tmem176a, Tmem176b, Tmem35b, Tmem97,
Tmsb10, Tomm7, Tprg1l, Trappc2l, Trbv3, Tspan31, Tspan4, Ube2e1, Ubxn6, Upp2, Usp18, Usp2, Vdac3, Vmn2r61, Vnn1, Vsnl1, Vti1b, Wfdc2, Wfdc21, Wnt2b, Wnt5a, Wwc1, Xlr3b, Xlr4a, Yju2,
Zfp125, Zmynd11

Down-regulated or lower (273):
Acot1, Kif1b, Dennd4c, Acsl1, Sowahc, Plscr1, Rbpms, Elavl1, Etfdh, Med27, Bmp15, Muc5ac, Rasip1, Zfa-ps, Serinc1, Cyp2b10, Elovl2, Cbr3, Ephx2, Clic4, Etfbkmt, Retreg1, Nr0b2, Sec63, Eci1,
Pno1, Pigr, Npy6r, Thbd, Abcc3, Dusp1, Klf10, Dnajb9, Pgm1, G6pc1, Nos2, Il1r1, Tubb5, Cks2, Gpc3, Blcap, Ssr4, Map4k3, Inmt, Ints6, Ormdl3, Ppl, Trp53i13, Igfbp2, Tgif1,
Stam, Hsdl2, Fgf1, Il2rg, Prl3d1, Lhx3, Ptpn9, Habp2, Nop58, Emp2, Tlcd4, Sh3bgrl3, Elane, Nckap1l, Slc22a28, Spin1, Sgk1, Chd8, Egr1, Id1, Prmt2ip, Pnrc1, Bmal1, Hacd3, Glycam1,
Scarb1, Hadhb, Retsat, Atp13a3, Npm3, C79562, Pctp, Ifit1, Lyve1, Ptpn12, Phlda1, Hspa1a, Tbx6, Keg1, Pacrg, Hivep1, Acaa1b, Sall4, Dido1, Usp33, Zfp960, Ssr1, Smpd1, Dph5, LOC67527,
Cldn2, Cyp4v3, Rasd1, Cd93, Net1, 6820431F20Rik, Lactb2, Edem3, Hnrnpa3, Actg1, Epas1, Gm7334, Cand1, Ceacam1, Gfra1, Nt5dc2, Col4a2, Dnajb4, Cyp3a16, Clock, Elovl5, Chp1, Cdk8, Eif1a, Hnf4a,
Kif5b, Me1, Mob1b, Impact, Gdap2, Rbm8a, Tubb2a, Cyp4a10, Cxcr5, Zkscan3, Snrpd3, Adam28, Gabarapl1, Rapgef4, Akap12, Ppp1r3c, Sqstm1, Zzz3, Slfn4, Selenbp2, Arhgap5, Icam1, Gldc, Tspyl4, Ndufa12,
Hipk3, HPVC-PS, Tinagl1, Rangap1, Cox6b1, Nek7, Cyp4a32, Cavin2, Elovl3, Ywhaz, Cyp8b1, Mthfr, Ergic2, Saa3, ADSS, Sap30, Hamp, Fpgs, Nedd4l, Rhpn2, Ghr, Ccr3, Ythdf2, Srxn1, Inhbb,
Etfa, Psme2b, Phox2a, Klrb1a, Tgoln2, Apob, Odf2, Selp, Mtch2, Gclc, Cacna1g, Serpina3k, Eif5a, Gstp1, Tra2b, Robo1, Map3k12, Ndufa1, Cyp4a14, Hnrnph1, Hmox1, Sag, Acod1, Slc29a1, Cxcl2,
Cdkn1a, Fcna, Eci2, Cyp3a11, Syt1, Usp34, Avpr2, Nnt, Krt8, Rell1, Ubqln1, Cyp26a1, Herpud1, Plin2, Adam3, Tinf2, Rpl32, C80425, Myd88, Mrap, Sec23a, Gjc1, Mme, Usp10, Rab9,
Kitl, Atg12, Slc39a4, Tead2, Hspa1b, Pde9a, Phyh, Adam9, Nr1d1, Klra6, Tars1, Cxcl10, Irf6, Epb41l4a, Dusp6, Htra3, Vcl, Ccng2, Blm, Rpa2, Gm9790, Gosr1, Tubb3, Nfe2l2, Cyp1a2,
Postn, Saa4, Ddx18, Osbpl11, Ccl2, Igfbp1, Cs, Paip2, Ubr4, Plpp1, Kcnj9, Tgm2, 2900097C17RIK, Lilrb4b, Tnnt3, Id3, Tank, Ehhadh, Dnaaf10, Nbr1, Tymp, A4galt, Nxph1

Study: GSE20425
